# dosulepin-5986

Organism: Homo sapiens
Source: Harmonizome dataset CMAP Signatures of Differentially Expressed Genes for Small Molecules
Set type: small molecule perturbation
Association: gene-small molecule associations by differential expression of gene following small molecule perturbation
Measurement: gene expression by microarray

Increased expression (100):
HYAL3 FNTB BHLHE40 ZNF419 APOC1 SLC12A4 GAS7 NT5M RAD54L2 CNPY4 DMPK RALGPS1 SLC7A2 PLD1 RARA DCAF4 DLK2 SERPINB9 EBI3 MAPT OR2F1 TFAP2B RPL10 TNK2 FAM174B
ATF6B LAMA4 FBXO4 PRDM11 CACNB1 CLEC4E PTPRJ KDM8 A2M SH3BP2 KHDRBS2 ARL4C MTCL2 MAPK14 TRPM1 APP ARHGEF38 CCL23 KCNN1 TNFAIP2 TAS2R10 SECTM1 CAMK1 PLXNA3 C1orf54
TEF CRY2 SLC35E2A ACRV1 GALC TMEM63A DOCK9 RNF39 SUGP1 DGKI EIF2S2 MSI1 YY2 NFKBIL1 FLT3LG EPHB2 PBXIP1 IRF4 PRKCA CTSS NADK FYB1 ARID3B HIPK3 TSNAXIP1
PPP1R3A AOAH NNAT H3C7 TUBA3C KCNH1 CD3D IRF2BP1 ALDH3B1 FADS3 GPSM3 TREM1 LZTS3 CCL16 TMPRSS2 RS1 ETV7 ADAMTS5 SH2B3 HOXC5 IKZF1 TCF3 GNB1L KLHL35 OR10C1

Decreased expression (98):
- FAAP24 (FA core complex associated protein 24)
- PDE8B (phosphodiesterase 8B)
- XRCC3 (X-ray repair cross complementing 3)
- GMPR (guanosine monophosphate reductase)
- BAG4 (BAG cochaperone 4)
- MFAP2 (microfibril associated protein 2)
- ZNF160 (zinc finger protein 160)
- ABCA5 (ATP binding cassette subfamily A member 5)
- IQSEC2 (IQ motif and Sec7 domain ArfGEF 2)
- GUSBP3 (GUSB pseudogene 3)
- PGPEP1 (pyroglutamyl-peptidase I)
- SLC25A23 (solute carrier family 25 member 23)
- VCPIP1 (valosin containing protein interacting protein 1)
- SCD5 (stearoyl-CoA desaturase 5)
- ZNF652 (zinc finger protein 652)
- ACTR8 (actin related protein 8)
- ERCC4 (ERCC excision repair 4, endonuclease catalytic subunit)
- RHBDF2 (rhomboid 5 homolog 2)
- XRCC2 (X-ray repair cross complementing 2)
- TIMM50 (translocase of inner mitochondrial membrane 50)
- LRRC61 (leucine rich repeat containing 61)
- RFWD3 (ring finger and WD repeat domain 3)
- GINS4 (GINS complex subunit 4)
- RNF2 (ring finger protein 2)
- MPHOSPH8 (M-phase phosphoprotein 8)
- WFDC2 (WAP four-disulfide core domain 2)
- MVP (major vault protein)
- WDR76 (WD repeat domain 76)
- MRNIP (MRN complex interacting protein)
- GPATCH2L (G-patch domain containing 2 like)
- CRYBG3 (crystallin beta-gamma domain containing 3)
- IFI6 (interferon alpha inducible protein 6)
- DEAF1 (DEAF1 transcription factor)
- RPL13P5 (ribosomal protein L13 pseudogene 5)
- ITPKB (inositol-trisphosphate 3-kinase B)
- ADGRG2 (adhesion G protein-coupled receptor G2)
- DSPP (dentin sialophosphoprotein)
- SPINK5 (serine peptidase inhibitor Kazal type 5)
- CCNO (cyclin O)
- PRRG4 (proline rich and Gla domain 4)
- REL (REL proto-oncogene, NF-kB subunit)
- STAG3L1 (STAG3 cohesin complex component like 1 (pseudogene))
- PTPN14 (protein tyrosine phosphatase non-receptor type 14)
- NDE1 (nudE neurodevelopment protein 1)
- SEMA4D (semaphorin 4D)
- DCAF16 (DDB1 and CUL4 associated factor 16)
- KANSL1L (KAT8 regulatory NSL complex subunit 1 like)
- PRAF2 (PRA1 domain family member 2)
- SETD1A (SET domain containing 1A, histone lysine methyltransferase)
- CHKB (choline kinase beta)
- TMEM209 (transmembrane protein 209)
- XPNPEP3 (X-prolyl aminopeptidase 3)
- ZNF428 (zinc finger protein 428)
- ZKSCAN1 (zinc finger with KRAB and SCAN domains 1)
- CHML (CHM like Rab escort protein)
- MOCS3 (molybdenum cofactor synthesis 3)
- PODXL2 (podocalyxin like 2)
- FBRS (fibrosin)
- EIF2S3 (eukaryotic translation initiation factor 2 subunit gamma)
- MED9 (mediator complex subunit 9)
- AMT (aminomethyltransferase)
- CD82 (CD82 molecule)
- CNN2 (calponin 2)
- DDX54 (DEAD-box helicase 54)
- ZNF721 (zinc finger protein 721)
- CHRM3 (cholinergic receptor muscarinic 3)
- CLN6 (CLN6 transmembrane ER protein)
- KLHL27 (kelch like family member 27)
- GPR27 (G protein-coupled receptor 27)
- PHACTR4 (phosphatase and actin regulator 4)
- LOC100287590
- GLS2 (glutaminase 2)
- ZNF35 (zinc finger protein 35)
- TRMT2B (tRNA methyltransferase 2B)
- PCDHA5 (protocadherin alpha 5)
- BMAL2 (basic helix-loop-helix ARNT like 2)
- BBC3 (BCL2 binding component 3)
- CALCOCO1 (calcium binding and coiled-coil domain 1)
- KCNMB4 (potassium calcium-activated channel subfamily M regulatory beta subunit 4)
- GPR19 (G protein-coupled receptor 19)
- TCTN1 (tectonic family member 1)
- MMP15 (matrix metallopeptidase 15)
- GTF2H3 (general transcription factor IIH subunit 3)
- C2orf68 (chromosome 2 open reading frame 68)
- WDR4 (WDR4 tRNA N7-guanosine methyltransferase non-catalytic subunit)
- LRP5L (LDL receptor related protein 5 like (pseudogene))
- SUZ12P1 (SUZ12 pseudogene 1)
- ANKFY1 (ankyrin repeat and FYVE domain containing 1)
- ZNF665 (zinc finger protein 665)
- ADAT1 (adenosine deaminase tRNA specific 1)
- UBQLN4 (ubiquilin 4)
- ONECUT2 (one cut homeobox 2)
- DRD1 (dopamine receptor D1)
- ADAM15 (ADAM metallopeptidase domain 15)
- RAC3 (Rac family small GTPase 3)
- EPB41L5 (erythrocyte membrane protein band 4.1 like 5)
- SP1 (Sp1 transcription factor)
- USP20 (ubiquitin specific peptidase 20)
